Organism: Homo sapiens
Source: CM4AI KOLF21J CRISPRi Gene Perturbation Atlas, Harmonizome

Up-regulated genes (215):
TMEM31, STEAP4, MUCL3, ADGRG7, BPTF, SERINC4, CA5A, ZFP42, OR9Q1, CLEC4A, P2RY6, FER1L6, CDK14, PTH1R, PDE6A, GPR26, NDUFC1, RPS11, RAB7B, DHRS7C, TBPL2, AKAP13, HBE1, NEUROG3, MYOM3,
TACC3, NNMT, PPBP, TMEM138, SIRPG, TRIM75, MUSTN1, PTGER1, DCAF1, IL9R, CFB, OXT, ISM2, RAB17, EIF4B, EPHA5, HIVEP2, CPB1, TNFRSF9, NUPR1, CFP, AMOTL2, ZPLD1, NUTM2A, SPZ1,
SLC7A9, NUGGC, CBX8, PCDH8, EVI2A, ICAM5, BEND2, EXTL1, SLC6A12, NUDT18, LIPK, CD81, UNC13A, PPA2, C20orf202, SH3D19, CATIP, FCGR3B, CHRNG, TMEM114, PTPRG, CCDC126, SFTPD, APOF, SPRR2F,
LHX5, APLN, SPMIP9, PCDHA1, NLRC3, COL19A1, EPS8L3, C1QTNF8, PCDHGA2, CLXN, RGS21, ODF2, ABCA4, RTL4, H3-7, SMLR1, DBH, TNR, CLDN9, CXCL13, TCERG1L, OR51B5, NR4A3, CYTIP, OR10AG1,
TREX2, DMRT1, ASB4, SCARA5, SPINK13, MYOC, ORAI1, FANCD2, C10orf67, MB, TLR6, CAMK2A, MUC15, PARM1, EMCN, DIO1, TBC1D28, ZMYND15, BRD2, GPR18, DNASE2B, TRIM58, OPTC, C8G, SHISA6,
JMJD7, TMEM275, CCIN, NRCAM, SERPINB3, TDRD6, CDKN2A, RPL39, LRRC38, MOB2, TPPP3, MBOAT4, ZP2, PRTN3, PGA5, B4GALT1, CYP24A1, APOBEC3H, CD96, LOC124901449, RUFY4, C5orf46, IFIT1B, CCDC92B, CDC42EP3,
SRL, DCC, ALDH3B1, WAS, KLHL6, DGCR6, IGIP, TLE7, STAC, FAM246C, CTAGE9, GPR52, FGD2, TTR, H4C15, EMX2, FPR3, ADRA2A, BMP3, CHAC1, CEACAM20, FOXI2, FGR, APOL1, LRRK2,
MYO7B, KIAA0408, THSD1, CYP20A1, CLEC4C, KLRF1, ITGAM, TNFRSF21, TMPRSS11F, GUCA1C, CPA4, TNFRSF6B, PSMA8, POF1B, GGT6, SLC24A1, DRD3, TCN1, BCL2L10, AADAT, GC, PDIA2, C9, KLHL32, GOLGA8N,
RP1, LHX2, RWDD1, SMIM45, GNG13, AFM, ANKLE1, LGSN, JCHAIN, PSMC4, SP9, OR2F1, MAG, DUOXA1, PDE6C

Silenced gene: TBX19
